# CPC009 VCAP 6H-BRD-K18726304-10.0

Organism: Homo sapiens
Source: Enrichr library LINCS L1000 Chem Pert
Set type: genes differentially expressed after treatment with a drug or compound
Resource: https://clue.io/

Up-regulated or higher (52):
ITGBL1, CDKN1C, PLS1, CNOT8, KIF5C, BEST2, XK, IL27RA, GYG2, BET1, EPB41L2, ELAVL1, BMP15, ISL1, JPT2, CCDC144A, ACTL8, KAZN, UTP25, KAZALD1, ITPR1, ESR1, GOLGA1, RPAP1, GPRASP3,
CEP57, AKR1A1, GAS2, CREM, WWC2, CCDC91, CCR3, ZWINT, ECEL1, MYLK, CDK10, C11orf71, GTF2E2, IL16, ETV2, ACTB, PTPRF, NR3C2, MYO1F, ADA, CASP6, APRT, GAPDH, ABCC8, AKIRIN2-AS1,
HBB, FUBP1

Down-regulated or lower (27):
GTF2A2, ITCH, RETREG2, G6PC2, GINS3, DEGS1, TRAPPC6A, CCKAR, LINC01565, COPB2, KPNA6, SMNDC1, GPR161, FBXO11, CRBN, IFFO1, ZNF586, TRAM2, HLA-DMA, APOOL, STAT5B, YRDC, ATOX1, ANKHD1, KIF14,
DAXX, RBM15B
